Gene set: CPC009 HA1E 6H-BRD-K12393722-10.0
Species: Homo sapiens
Database: Enrichr library LINCS L1000 Chem Pert
Set type: genes differentially expressed after treatment with a drug or compound
Resource: https://clue.io/

Up-regulated or higher (112):
- PHGDH (phosphoglycerate dehydrogenase)
- CD44 (CD44 molecule (IN blood group))
- ARHGAP19 (Rho GTPase activating protein 19)
- MAP2K2 (mitogen-activated protein kinase kinase 2)
- APEH (acylaminoacyl-peptide hydrolase)
- AMT (aminomethyltransferase)
- PRY (PTPN13 like Y-linked)
- NRG1 (neuregulin 1)
- SUB1 (SUB1 regulator of transcription)
- PNLIPRP2 (pancreatic lipase related protein 2 (gene/pseudogene))
- CD68 (CD68 molecule)
- DDX52 (DExD-box helicase 52)
- CDH3 (cadherin 3)
- HAUS5 (HAUS augmin like complex subunit 5)
- DTL (denticleless E3 ubiquitin protein ligase adapter)
- COL1A1 (collagen type I alpha 1 chain)
- NKAPD1 (NKAP domain containing 1)
- CNMD (chondromodulin)
- CPD (carboxypeptidase D)
- GRN (granulin precursor)
- C19orf53 (chromosome 19 open reading frame 53)
- ITPR1 (inositol 1,4,5-trisphosphate receptor type 1)
- BCLAF1 (BCL2 associated transcription factor 1)
- TBC1D1 (TBC1 domain family member 1)
- APOE (apolipoprotein E)
- HSP90B1 (heat shock protein 90 beta family member 1)
- CALCRL (calcitonin receptor like receptor)
- NR0B1 (nuclear receptor subfamily 0 group B member 1)
- SMC1A (structural maintenance of chromosomes 1A)
- POLD4 (DNA polymerase delta 4, accessory subunit)
- MEIS3P1 (Meis homeobox 3 pseudogene 1)
- PTK2B (protein tyrosine kinase 2 beta)
- PTMA (prothymosin alpha)
- AKR1C3 (aldo-keto reductase family 1 member C3)
- HNF4G (hepatocyte nuclear factor 4 gamma)
- ARHGAP35 (Rho GTPase activating protein 35)
- PLCE1 (phospholipase C epsilon 1)
- HSPH1 (heat shock protein family H (Hsp110) member 1)
- DGCR11 (DiGeorge syndrome critical region gene 11)
- FLJ42627 (uncharacterized LOC645644)
- BIRC2 (baculoviral IAP repeat containing 2)
- ITSN2 (intersectin 2)
- ARHGAP33 (Rho GTPase activating protein 33)
- DICER1 (dicer 1, ribonuclease III)
- DMWD (DM1 locus, WD repeat containing)
- GNAI3 (G protein subunit alpha i3)
- GLRA3 (glycine receptor alpha 3)
- CCL25 (C-C motif chemokine ligand 25)
- AK2 (adenylate kinase 2)
- DCAF11 (DDB1 and CUL4 associated factor 11)
- CSF3R (colony stimulating factor 3 receptor)
- EN1 (engrailed homeobox 1)
- UTP14A (UTP14A small subunit processome component)
- NR2F6 (nuclear receptor subfamily 2 group F member 6)
- DTNB (dystrobrevin beta)
- NBR1 (NBR1 autophagy cargo receptor)
- GAPDH (glyceraldehyde-3-phosphate dehydrogenase)
- NREP (neuronal regeneration related protein)
- COPZ2 (coat protein complex I subunit zeta 2)
- KAT6B (lysine acetyltransferase 6B)
- IGHM (immunoglobulin heavy constant mu)
- KDM4B (lysine demethylase 4B)
- ATP2B3 (ATPase plasma membrane Ca2+ transporting 3)
- FOXC2 (forkhead box C2)
- MELK (maternal embryonic leucine zipper kinase)
- TRIM13 (tripartite motif containing 13)
- DDX4 (DEAD-box helicase 4)
- ALOX5AP (arachidonate 5-lipoxygenase activating protein)
- SLC27A3 (solute carrier family 27 member 3)
- BSPRY (B-box and SPRY domain containing)
- ATP6V0E1 (ATPase H+ transporting V0 subunit e1)
- COL10A1 (collagen type X alpha 1 chain)
- GYS1 (glycogen synthase 1)
- CEP76 (centrosomal protein 76)
- EPHX2 (epoxide hydrolase 2)
- DECR2 (2,4-dienoyl-CoA reductase 2)
- FBXL12 (F-box and leucine rich repeat protein 12)
- APC2 (APC regulator of Wnt signaling pathway 2)
- ABCA4 (ATP binding cassette subfamily A member 4)
- NPTN (neuroplastin)
- DHRS12 (dehydrogenase/reductase 12)
- GPR22 (G protein-coupled receptor 22)
- PID1 (phosphotyrosine interaction domain containing 1)
- HEMK1 (HemK methyltransferase 1, mitochondrial release factors N(5)-glutamine)
- RHOV (ras homolog family member V)
- GTF2H3 (general transcription factor IIH subunit 3)
- IGFBP1 (insulin like growth factor binding protein 1)
- IDS (iduronate 2-sulfatase)
- AMZ2 (archaelysin family metallopeptidase 2)
- CDC42EP1 (CDC42 effector protein 1)
- CTF1 (cardiotrophin 1)
- ITGB3 (integrin subunit beta 3)
- ADH5 (alcohol dehydrogenase 5 (class III), chi polypeptide)
- ZNF586 (zinc finger protein 586)
- NR0B2 (nuclear receptor subfamily 0 group B member 2)
- NCR3 (natural cytotoxicity triggering receptor 3)
- TJAP1 (tight junction associated protein 1)
- PRG4 (proteoglycan 4)
- NTRK2 (neurotrophic receptor tyrosine kinase 2)
- KIF18B (kinesin family member 18B)
- FBXO9 (F-box protein 9)
- USP15 (ubiquitin specific peptidase 15)
- BTF3P11 (basic transcription factor 3 pseudogene 11)
- LAP3 (leucine aminopeptidase 3)
- CRY2 (cryptochrome circadian regulator 2)
- ERAL1 (Era like 12S mitochondrial rRNA chaperone 1)
- MEAK7 (MTOR associated protein MEAK7)
- HOMER2 (homer scaffold protein 2)
- ARL6IP1 (ARL6 interacting reticulophagy regulator 1)
- APBA1 (amyloid beta precursor protein binding family A member 1)
- PPP2R2D (protein phosphatase 2 regulatory subunit Bdelta)
- NOTCH1 (notch receptor 1)

Down-regulated or lower (37):
AAGAB ABCG1 APOOL ARHGAP25 ASF1B ASXL2 ATP6V1D ATXN10 BAD BAHCC1 CCNC CCT8 CHD7 CPSF7 CRB1 DDX3X DHRS9 ENPP1 EPB41L2 FXR2 GGA1 HLA-DMA INPP1 LPGAT1 MAPKAPK2
NUS1P3 PDE4DIP RECK RUVBL1 SMNDC1 STAT5B TP53BP1 ZNF783 ZNF79 ZNHIT2 ZNHIT6 ZSCAN12
